# PP-2

Organism: Homo sapiens
Source: Harmonizome dataset LINCS L1000 CMAP Chemical Perturbation Consensus Signatures
Set type: small molecule perturbation
Association: gene-small molecule associations by differential expression of gene following small molecule perturbation
Measurement: gene expression by L1000 assay

Increased expression (2):
- NFIL3 (nuclear factor, interleukin 3 regulated)
- CEBPD (CCAAT enhancer binding protein delta)

Decreased expression (2):
- JUN (Jun proto-oncogene, AP-1 transcription factor subunit)
- FOSL1 (FOS like 1, AP-1 transcription factor subunit)
